thioridazine-1171
Homo sapiens, Enrichr library Old CMAP

Set type: genes differentially expressed after treatment with a drug or compound
Resource: http://www.broadinstitute.org/cmap/

Up-regulated or higher (100):
RPS6KA2, RNF41, WIPI1, FLOT1, CD86, REEP1, ACVR2A, DUSP4, TGFBR3, PLCB3, INHBE, CD14, SLC7A11, MITF, GPR18, APBB2, CD83, UGCG, UBE2H, ISG20, IL18RAP, IL24, GTPBP2, IRF9, KLF6,
CCL20, PBXIP1, NRP1, OASL, IFI44, DDX60, CXCL11, GBP2, DDIT3, DTNA, ZFP36L1, RIPK2, NCOA3, TJAP1, RCAN1, PTPN12, CXCL10, CAP2, HABP4, BTG2, SGK1, KYNU, IFIT1, DNAJB9, DKK2,
MTMR11, NCOA2, CMAHP, CD84, TSC22D3, GK, PLK4, PPP1R15A, IFIT2, LY96, PGM3, FTH1, KCNJ2, F11R, CLEC7A, FCER2, PHLDA1, IFIH1, JAG1, MX1, CCT8, OLR1, IL6ST, LILRB3, PPARG,
PSAT1, TRIB3, CCL4, ENPP2, PMAIP1, RNF6, ISG15, HIVEP2, EMP1, FLRT2, LGALS3, P2RX7, CBLB, SEC24D, TRIM25, IRX5, IFNB1, MAP4K3, LPAR1, CTH, IFIT3, DNAI2, MRNIP, ZNF839, GABARAPL1

Down-regulated or lower (100):
PDGFD, MRTO4, BRIX1, LTBR, ERCC2, NT5C, PPP6R1, PIEZO1, MDN1, RRP1, P2RY6, FERMT1, FLJ34077, IFRD2, MRPL12, SNORA21, PUS7, IL4R, MAP3K20, KIAA0930, TCFL5, SRM, SLC5A6, DDX10, HSPA4L,
ZNF692, ATP5MC1, NUBP2, ZDHHC18, ZDHHC11, SLC25A22, RRP9, CAD, NOC4L, RAC3, C2CD2, DLEU1, PMPCA, PWP2, DEAF1, CLEC16A, PGAP6, PRTN3, B3GNT1, DYM, ACP3, CA2, RPIA, STRA13, NABP2,
ENDOG, POLE, CARD9, ATAD5, DNAAF2, ZBED8, PNOC, MACF1, SIPA1, LIMA1, PPM1G, TWNK, GPD1L, UNG, GPR85, DPH2, CLSPN, ADAM15, MMACHC, SFMBT1, NFE2, TERT, NR1D2, CCDC86, ENTR1,
MS4A6A, PEX26, POP1, UCKL1, CTDP1, MEST, WDR43, PARP1, AP1G2, LOC285830, NOL6, RPUSD2, NME4, GEMIN6, UNC93B1, PES1, ZNF551, ADGRA3, MCM3AP-AS1, WWC2, CLDN15, ALDH18A1, ATP8B1, XPNPEP3, PISD
